# prilocaine

Organism: Homo sapiens
Source: DSigDB
Evidence: expression signature from Connectivity Map microarrays

Up in HL60 cells (1):
NPM3

Up in PC3 cells (13):
APLP2, APP, ATP6V0E1, DDX17, EEF1D, ENO1, LINC00273, MET, NUCKS1, PGK1, ST3GAL6, TAF15, TM6SF1
